# CPC001 HA1E 6H-cosmosiin-10.0

Organism: Homo sapiens
Source: Enrichr library LINCS L1000 Chem Pert
Set type: genes differentially expressed after treatment with a drug or compound
Resource: https://clue.io/

Up-regulated or higher (93):
- AASS (aminoadipate-semialdehyde synthase)
- AFF1 (ALF transcription elongation factor 1)
- AHCYL2 (adenosylhomocysteinase like 2)
- AKAP13 (A-kinase anchoring protein 13)
- ALDH1A3 (aldehyde dehydrogenase 1 family member A3)
- ALDH7A1 (aldehyde dehydrogenase 7 family member A1)
- ALG12 (ALG12 alpha-1,6-mannosyltransferase)
- APOOL (apolipoprotein O like)
- ARID4B (AT-rich interaction domain 4B)
- ASPN (asporin)
- ATP2A3 (ATPase sarcoplasmic/endoplasmic reticulum Ca2+ transporting 3)
- BAZ2A (bromodomain adjacent to zinc finger domain 2A)
- CCDC81 (coiled-coil domain containing 81)
- CDC14B (cell division cycle 14B)
- CENPN (centromere protein N)
- CLOCK (clock circadian regulator)
- CLPX (caseinolytic mitochondrial matrix peptidase chaperone subunit X)
- CNOT3 (CCR4-NOT transcription complex subunit 3)
- CNOT8 (CCR4-NOT transcription complex subunit 8)
- COCH (cochlin)
- COPS7B (COP9 signalosome subunit 7B)
- COPS8 (COP9 signalosome subunit 8)
- DDX31 (DEAD-box helicase 31)
- DKFZP434A062 (uncharacterized LOC26102)
- DLD (dihydrolipoamide dehydrogenase)
- EPS8 (EGFR pathway substrate 8, signaling adaptor)
- FBXO7 (F-box protein 7)
- GRIN1 (glutamate ionotropic receptor NMDA type subunit 1)
- GUF1 (GTP binding elongation factor GUF1)
- HNRNPA3 (heterogeneous nuclear ribonucleoprotein A3)
- IFI44L (interferon induced protein 44 like)
- IGF1R (insulin like growth factor 1 receptor)
- IGHM (immunoglobulin heavy constant mu)
- INTS9 (integrator complex subunit 9)
- ITCH (itchy E3 ubiquitin protein ligase)
- ITGA4 (integrin subunit alpha 4)
- ITGB3 (integrin subunit beta 3)
- JAG1 (jagged canonical Notch ligand 1)
- JUN (Jun proto-oncogene, AP-1 transcription factor subunit)
- KAZALD1 (Kazal type serine peptidase inhibitor domain 1)
- KCND3 (potassium voltage-gated channel subfamily D member 3)
- KCNK15 (potassium two pore domain channel subfamily K member 15)
- KLHL9 (kelch like family member 9)
- LETM1 (leucine zipper and EF-hand containing transmembrane protein 1)
- LHCGR (luteinizing hormone/choriogonadotropin receptor)
- LPGAT1 (lysophosphatidylglycerol acyltransferase 1)
- MARS1 (methionyl-tRNA synthetase 1)
- NCR1 (natural cytotoxicity triggering receptor 1)
- NPBWR2 (neuropeptides B and W receptor 2)
- NPRL3 (NPR3 like, GATOR1 complex subunit)
- NR2F6 (nuclear receptor subfamily 2 group F member 6)
- NR4A2 (nuclear receptor subfamily 4 group A member 2)
- NRIP3 (nuclear receptor interacting protein 3)
- OGT (O-linked N-acetylglucosamine (GlcNAc) transferase)
- OR7A5 (olfactory receptor family 7 subfamily A member 5)
- PAH (phenylalanine hydroxylase)
- PEBP1 (phosphatidylethanolamine binding protein 1)
- PGAM1 (phosphoglycerate mutase 1)
- PGGT1B (protein geranylgeranyltransferase type I subunit beta)
- PIP4K2A (phosphatidylinositol-5-phosphate 4-kinase type 2 alpha)
- PMP22 (peripheral myelin protein 22)
- PMPCA (peptidase, mitochondrial processing subunit alpha)
- PNLIPRP2 (pancreatic lipase related protein 2 (gene/pseudogene))
- POLR2I (RNA polymerase II subunit I)
- POU3F2 (POU class 3 homeobox 2)
- POU4F2 (POU class 4 homeobox 2)
- PRPF18 (pre-mRNA processing factor 18)
- PSG1 (pregnancy specific beta-1-glycoprotein 1)
- PTMA (prothymosin alpha)
- PTPN21 (protein tyrosine phosphatase non-receptor type 21)
- PYY (peptide YY)
- RARB (retinoic acid receptor beta)
- RRAGA (Ras related GTP binding A)
- RTN3 (reticulon 3)
- ST3GAL6 (ST3 beta-galactoside alpha-2,3-sialyltransferase 6)
- TBC1D1 (TBC1 domain family member 1)
- TBX10 (T-box transcription factor 10)
- TCTN1 (tectonic family member 1)
- TG (thyroglobulin)
- TGM2 (transglutaminase 2)
- TMEM132A (transmembrane protein 132A)
- WASHC3 (WASH complex subunit 3)
- WNT7A (Wnt family member 7A)
- WSB2 (WD repeat and SOCS box containing 2)
- XK (X-linked Kx blood group antigen, Kell and VPS13A binding protein)
- YIPF1 (Yip1 domain family member 1)
- ZNF10 (zinc finger protein 10)
- ZSCAN5A (zinc finger and SCAN domain containing 5A)
- ZSWIM1 (zinc finger SWIM-type containing 1)
- ZWILCH (zwilch kinetochore protein)
- ZWINT (ZW10 interacting kinetochore protein)
- ZXDB (zinc finger X-linked duplicated B)
- ZXDC (ZXD family zinc finger C)

Down-regulated or lower (41):
- ABL1 (ABL proto-oncogene 1, non-receptor tyrosine kinase)
- AMT (aminomethyltransferase)
- AMZ2 (archaelysin family metallopeptidase 2)
- ANKRD36BP2 (ankyrin repeat domain 36B pseudogene 2)
- AREG (amphiregulin)
- ASIC2 (acid sensing ion channel subunit 2)
- CARMIL1 (capping protein regulator and myosin 1 linker 1)
- CCDC92 (coiled-coil domain containing 92)
- CEACAM5 (CEA cell adhesion molecule 5)
- CENPS (centromere protein S)
- CLEC16A (C-type lectin domain containing 16A)
- COL4A3 (collagen type IV alpha 3 chain)
- COPS8 (COP9 signalosome subunit 8)
- CRB1 (crumbs cell polarity complex component 1)
- CYP4B1 (cytochrome P450 family 4 subfamily B member 1)
- DAG1 (dystroglycan 1)
- DMP1 (dentin matrix acidic phosphoprotein 1)
- DNAH17 (dynein axonemal heavy chain 17)
- DNAI2 (dynein axonemal intermediate chain 2)
- DPY19L2P2 (DPY19L2 pseudogene 2)
- DSG2 (desmoglein 2)
- DYRK1B (dual specificity tyrosine phosphorylation regulated kinase 1B)
- EIF4A1 (eukaryotic translation initiation factor 4A1)
- FAT1 (FAT atypical cadherin 1)
- FBXW10B (F-box and WD repeat domain containing 10B)
- GATA3 (GATA binding protein 3)
- GFPT1 (glutamine--fructose-6-phosphate transaminase 1)
- GMIP (GEM interacting protein)
- GNAT1 (G protein subunit alpha transducin 1)
- GRB10 (growth factor receptor bound protein 10)
- HSD17B12 (hydroxysteroid 17-beta dehydrogenase 12)
- KAT2B (lysine acetyltransferase 2B)
- KDELR2 (KDEL endoplasmic reticulum protein retention receptor 2)
- NOSIP (nitric oxide synthase interacting protein)
- NRL (neural retina leucine zipper)
- PSMC6 (proteasome 26S subunit, ATPase 6)
- PSMD9 (proteasome 26S subunit, non-ATPase 9)
- SPEN (spen family transcriptional repressor)
- TIPARP (TCDD inducible poly(ADP-ribose) polymerase)
- TMEM109 (transmembrane protein 109)
- TSPAN3 (tetraspanin 3)
